# CPC014 HT29 6H-BRD-U64289953-10.0

Organism: Homo sapiens
Source: Enrichr library LINCS L1000 Chem Pert
Set type: genes differentially expressed after treatment with a drug or compound
Resource: https://clue.io/

Up-regulated or higher (37):
CCND2, HSPH1, P4HA2, HK1, VWA7, APOA1, CLPX, EI24, DSG2, CLEC16A, CYSLTR2, CDC40, ZNHIT2, DCLK1, SKP1, ZNF783, NAXD, CA12, DCAF11, MELK, ODR4, ANKRA2, ARHGAP28, CYP4F11, ABCC3,
CASP10, P4HTM, ALDOB, ACAT2, CACYBP, NOTCH1, CYP2C9, APOE, ADAM20, GOLGB1, RETREG2, COL18A1

Down-regulated or lower (20):
AFF1 COQ8A ANAPC5 CEP57 CCL5 EHMT1 GATA3 SMNDC1 TRIO BBIP1 BAHCC1 MRPL19 NMT1 DSP BMAL1 NRAS PCM1 GUF1 ASMTL NOS3
